Organism: Homo sapiens
Source: Harmonizome dataset LINCS L1000 CMAP CRISPR Knockout Consensus Signatures
Set type: gene perturbation
Association: gene-gene associations by differential expression of gene A following perturbation of gene B
Measurement: gene expression by L1000 assay

Increased expression (250):
HSPA1A PPBP TUBB2A GOLT1B EGR1 ATF3 CXCL8 MT1X CEP15 MNAT1 ANXA1 IER5 IFIT1 MT1F CD52 MMP9 BCL2A1 DHDDS CLC G0S2 PUF60 ARL4A DUSP2 IER3 INSM1
KDM3A AZGP1 CRYAB ARG1 INPP4B MAFF ITGAM KRT23 CXCL5 MRPS16 TGFBI CEACAM1 SCGB1D2 SCGB2A2 BEX1 EGR3 COX7A1 HSPA6 HSPB1 ZIC1 CD69 KLF6 TPBG H2AC8 TYRP1
S100A12 BTG1 TNFSF10 TAGLN2 COG7 RGCC JMJD6 RND3 UGCG FOXD1 IFIT3 EGR2 SMAD3 CEACAM6 TBXA2R PMAIP1 PF4 SELL CXCL3 BTG2 RAB11FIP1 CXCL2 PCK1 GPR183 RHOC
JUNB CRK TRIP6 ZNF394 NREP MT1E BUD31 SELENOW CCL4 SERPINB2 GRB7 HBD S100A9 CA2 SERPINB1 THBD SULT1C2 AQP9 ADD3 CHIC2 CXCL1 MDFIC IFRD1 THBS1 GJA1
FCER1A IER2 MT1HL1 DAAM1 PPP1R15A H2AC6 SRPX2 CTTN SMYD2 DENND2D PITX3 FCN1 VTN CD14 GBA1LP LAMP3 CSRP2 MT1G TWIST1 SLC12A2 SKAP2 DDIT3 SPATS2L KIF20A FIS1
HOXB2 BCAT1 CALML5 TARBP1 YWHAH ANXA3 CITED2 ELF5 PSMD10 ANXA2P2 RELN ADM AZIN1 MGAM IRF7 PRSS8 NEFH UCHL1 ERAP2 GPR137B STUB1 CFB PPP2R3C PTEN MATN2
AK4 CDC42SE1 ARPC1B TUBB3 TDRD7 CCDC90B XBP1 ALDH1A3 SNAI2 CCNB1IP1 CEMIP RSAD2 SIX1 RGS1 CAVIN3 MT1M MVP MT1H GUK1 CEACAM8 ADRB2 DNAJB9 RAB32 GADD45A HSPA2
HSD17B11 PLIN2 C5AR1 H2BC5 ATP6V1E1 XCL1 SERPINH1 POLDIP2 CYP1B1 RGS3 DEPP1 GZMB TRPV2 CST1 SPEN PRAF2 LCK ATP6V1C1 GLA TREM1 LBH MAP1LC3B ALCAM ARID5B TNFRSF12A
DLGAP5 MED21 NT5C2 TPST2 HOXB6 NEK7 HPGD TARP ITGA5 ACOT9 TM9SF3 SPINK1 SLC17A5 FAM107A ECM1 OGA SRPK2 CDC42 IL17RB S100A11 FABP4 IFI6 NXF3 MMP10 WAPL
ADAT1 APOLD1 SLC25A46 NUDT4 ATP8B1 CREB3L1 H2AC25 MCUR1 TNNT1 PHLDA1 RAP1B NPRL2 ATP2B4 PPID ACTN1 HDAC9 HLA-DRA REX1BD CKS2 EMP1 STAT6 PRKCH ZKSCAN1 PIK3IP1 CCN2

Decreased expression (249):
ACAT2, TFF1, UBR7, RGS5, PRDX2, TMT1A, CREG1, FUCA1, COL14A1, CPS1, ADGRG6, HK2, HHEX, DAPK1, EEF1A2, ATP2A2, RAB20, ALDH3A2, SELENOP, SERPINE2, AKR1B10, GULP1, CBS, SPARC, RFC5,
RNASET2, PRKCZ, LAMC1, PDE10A, NPY, SNX1, MAOA, RAB40B, DCXR, UGT2B17, SPTSSA, C3, REG1A, USP13, GPX3, IDH1, CXCL14, CASP10, EPAS1, CFI, RAPSN, CALD1, IGFBP5, GNAS, DLK1,
SIK1, AKT1, DPYSL3, AGR2, LAMB1, MAP7, SIDT2, GPNMB, GPD1L, CHKB, NELL1, FASN, RBM38, PLA2G2A, SCARB1, PSD3, PHACTR2, DHCR24, MYO5C, PEG3, PALLD, IMPA2, CPVL, NID1, GALNT14,
PMP22, COL9A3, KRT6A, MAGEA3, TFPI2, SLC47A1, TOB1, ID1, ALDH6A1, RETREG1, SUB1, CLCA1, DNAJC12, CDKN1C, DUOX2, RNF130, DICER1, SLC6A8, ISOC1, ELK3, ALDH1A1, PYCR1, KRT18, SCPEP1, AKR1C3,
UBE3C, HYOU1, SACS, PDGFRL, ETFB, MARCKSL1, PGC, UNC13B, SCAF4, HERC2, GREB1, PRNP, SFRP1, SHMT1, GUCY2C, THAP11, CSDE1, TPSAB1, GCH1, FAM120A, SCD, MTUS1, CAV1, G6PD, WDR45B,
FBXL7, ITM2A, NNMT, DMD, MCM3, TIMP1, CCDC47, RPS4Y1, CCL18, MTCL1, DZIP1, DEAF1, GSTM3, ITPK1, SORD, ANP32A, MN1, CHPT1, C2CD2, PLS3, NDRG3, FTH1, GRB10, KCTD15, HOOK2,
CCNF, TCF4, IGFBP4, NTRK2, SLC23A2, MLEC, CSGALNACT1, SPINK4, CDCP1, FHL1, AKAP1, ORM1, TSPAN7, SPINT2, C1RL, UGT2B15, MYCBP2, CERK, NPDC1, SYNE3, ARG2, EIF4G1, IGFBP1, TNFRSF10B, CPE,
PCCB, TMEM147, ALDH3A1, RPS6KA2, FABP6, CYFIP1, PLS1, DKK3, CDS1, CHST15, VDAC1, ME1, GSTA4, PLD3, ZDHHC11, TRANK1, KCNS3, MEST, FCGBP, GCLC, AQP3, MACROH2A1, AGT, PKD2, POLR2I,
TFAP2C, JAG1, CRLF1, LRP8, CTNNAL1, SERPINA1, GNAO1, AKAP13, IVD, BSCL2, IGFBP2, ADCY1, PPP1R3C, CRTAP, PCP4, MUC4, ALDH2, MOXD1, HMGB1, ATXN1, CD9, BTF3P11, LGR4, CCL21, COL6A1,
DUT, GRHPR, SIRT3, CYBRD1, TBC1D16, XPO7, TMEM243, EXOSC4, PDIA4, MAN2A1, MAP3K5, PAFAH1B1, DYNLT1, CSAD, MFAP5, RNPS1, PRDX1, ADAMDEC1, HS3ST1, MEF2C, PHKA1, ADARB1, TBL1X, COQ2

Gene list: SIRT7
sirtuin 7. This gene encodes a member of the sirtuin family of proteins, homologs to the yeast Sir2 protein. Members of the sirtuin family are characterized by a sirtuin core domain and grouped into four classes. The functions of human sirtuins have not yet been determined; however, yeast sirtuin proteins are known to regulate epigenetic gene silencing and suppress recombination of rDNA. Studies suggest that the human sirtuins may function as intracellular regulatory proteins with mono-ADP-ribosyltransferase activity. The protein encoded by this gene is included in class IV of the sirtuin family. [provided by RefSeq, Jul 2008] (NCBI Entrez Gene Database, 51547)
Link: https://ncbi.nlm.nih.gov/gene/51547
